Organism: Homo sapiens
Source: Enrichr library LINCS L1000 Chem Pert
Set type: genes differentially expressed after treatment with a drug or compound
Resource: https://clue.io/

Up-regulated or higher (37):
GDF15 MME CLU SPOCK1 PMAIP1 VAV3 LYZ CXCL1 ADRB2 CLGN JADE2 MT1E MT1F IL6 CSTA BEX1 DDAH1 BCL6 HERPUD1 IER3 SOX9 PLD3 NFKBIA PHLDA2 MET
DUSP6 CXCL5 TFAP2C MYBL1 S100A8 CEBPA CXCL2 CADM1 MMP7 SERTAD2 BDNF MT1H

Down-regulated or lower (48):
- ACTA2 (actin alpha 2, smooth muscle)
- ADD3 (adducin 3)
- AEBP1 (AE binding protein 1)
- AK4 (adenylate kinase 4)
- CALD1 (caldesmon 1)
- CCND2 (cyclin D2)
- CILP (cartilage intermediate layer protein)
- COL5A1 (collagen type V alpha 1 chain)
- COMP (cartilage oligomeric matrix protein)
- DAPK1 (death associated protein kinase 1)
- DCN (decorin)
- EFHD1 (EF-hand domain family member D1)
- GALNT6 (polypeptide N-acetylgalactosaminyltransferase 6)
- GSN (gelsolin)
- H2AC6 (H2A clustered histone 6)
- HPGD (15-hydroxyprostaglandin dehydrogenase)
- IFI44L (interferon induced protein 44 like)
- IFIT1 (interferon induced protein with tetratricopeptide repeats 1)
- IGFBP5 (insulin like growth factor binding protein 5)
- INSIG1 (insulin induced gene 1)
- ISLR (immunoglobulin superfamily containing leucine rich repeat)
- JAM3 (junctional adhesion molecule 3)
- KLK6 (kallikrein related peptidase 6)
- LAPTM4B (lysosomal protein transmembrane 4 beta)
- LY6D (lymphocyte antigen 6 family member D)
- MMP9 (matrix metallopeptidase 9)
- MSMO1 (methylsterol monooxygenase 1)
- MX1 (MX dynamin like GTPase 1)
- NINJ2 (ninjurin 2)
- NOTCH3 (notch receptor 3)
- OLFML2B (olfactomedin like 2B)
- PEG3 (paternally expressed 3)
- QPRT (quinolinate phosphoribosyltransferase)
- RNASE1 (ribonuclease A family member 1, pancreatic)
- RSAD2 (radical S-adenosyl methionine domain containing 2)
- SELENOP (selenoprotein P)
- SEPTIN6 (septin 6)
- SFRP4 (secreted frizzled related protein 4)
- SLC7A7 (solute carrier family 7 member 7)
- SPARCL1 (SPARC like 1)
- SPP1 (secreted phosphoprotein 1)
- SQLE (squalene epoxidase)
- SST (somatostatin)
- TAGLN (transgelin)
- TFF1 (trefoil factor 1)
- THBS4 (thrombospondin 4)
- TIPARP (TCDD inducible poly(ADP-ribose) polymerase)
- WT1 (WT1 transcription factor)

Gene set: LJP005 HS578T 3H-nilotinib-10
